Organism: Homo sapiens
Source: Enrichr library LINCS L1000 Chem Pert Consensus Sigs
Set type: genes differentially expressed after treatment with a drug or compound
Resource: https://maayanlab.cloud/sigcom-lincs/#/Download

Up-regulated or higher (243):
CFHR2, FUCA1, TSPAN1, ZYX, LEPR, SELENOP, BRINP3, NPDC1, FABP1, NME4, SYNGR3, PLA2G2A, FASN, KRT20, ERGIC3, DEFA5, CDC42SE1, XPO7, ANXA1, S100A7, CXCL8, SATB2, PLPP1, CXCL5, HPR,
CASP1, REG1A, PIN1, ARG1, ITM2C, ADH1A, ARL4A, EPHA3, ZG16, TMEM255A, SLC30A1, NRXN3, ABCG2, CLCA4, NELL2, RHOB, CDC25B, CCNB1, CALD1, SLC25A37, ELOVL2, RAMP1, CDO1, SI, CLCA1,
DPYSL3, GPA33, PMP2, HSD17B2, SSX1, KLHDC2, TSPAN7, BAALC, PSAT1, CRK, GPM6B, NAT1, TMEM47, PID1, IGFBP1, POLR2I, ORM1, GRWD1, TSPAN8, CASP10, SAMHD1, RARRES1, PIP5K1B, L1TD1, SCG3,
WSB2, TNFSF10, CFH, CTNNB1, CFD, GAD1, MPO, CALR, ELL2, CRIP2, NDFIP1, DIMT1, ST6GAL1, PLK1, CAST, MUC2, CES3, ME2, UGT2B4, IRS2, REG3A, NRN1, EDN3, KIT, CAV2,
CST3, TRIM36, ALDH1A3, ATP5PD, CSRP1, SSBP3, FABP5, PLA2G7, PTPRZ1, CYP26B1, SCCPDH, ALDH1A1, TSC22D1, ASGR1, ZKSCAN1, ZNF586, HP, SERINC5, UBE2G2, FCGBP, NSG1, ALDOB, PIP, MARCKSL1, MTTP,
UST, COL4A2, GLTP, MSX1, CENPB, GREM1, BCAT1, PAK1, MGST3, SPARCL1, ECI2, SLC23A2, ADA, TFR2, GNAQ, MAB21L2, SORD, PRDX2, MUC4, COPS7A, NPTXR, UAP1, SLC38A4, RUNX3, PSCA,
DDX3X, SORBS1, SLC44A4, PCBP2, TENT5A, RFC5, CSPG5, BTG1, MYCL, SHC1, CP, SDC2, KIF14, TSPAN13, LXN, SLC30A10, AFF1, PTMS, AASS, EIF3G, SERPINB3, ITGA6, TGFBI, CHP2, C3,
ADD2, ITIH3, PON2, LITAF, AKAP12, BACE2, CNN1, TBL1XR1, CNN3, OPN3, PTGS2, ADGRG2, ITM2A, CD99, PEBP1, SUV39H1, FKBP11, SERPINB4, CBX7, UBE2S, CHN1, PIPOX, GLCE, NEFH, LBP,
TOX3, EIF2S3, PDK4, SLC26A3, DEFA6, FAXDC2, GLUL, SLC39A14, F5, NPM1, FBXO11, SCGB2A2, ADD3, CHAC1, SMC1A, MS4A4A, CLGN, TMT1A, FGFR3, PPOX, ARID5B, TGM2, INPP4A, SLC6A1, CCK,
BPHL, MTA1, NLGN4X, GC, USP9X, EDNRB, SF3A1, LRP4, NRDC, NKX2-2, NR3C2, SPTBN1, UBL5, CRIP1, CYC1, UBA1, CAV1, DLD

Down-regulated or lower (247):
ACBD3, USP6NL, STC2, TYMS, DIP2C, CHST15, RBM34, SLC15A3, MB, ESR1, ELF5, CAPG, ADGRL2, TBL2, MSRB2, KRT16, HSPA6, EMX2, ATR, CCL5, COL1A2, SGCG, PMM2, CLDN3, ADAM9,
HSPB6, CADM1, TYMP, IL2RG, MMP7, CKM, FLRT3, ACSL1, CAMK1, SCRN1, RRBP1, MYO6, CTSV, CXCL14, RDH11, MX2, ERBB4, MRPS16, CORO1A, SLC7A5, MTRR, EREG, UCHL3, GLS, SMYD3,
KLK10, TM4SF1, TMEM165, SEC24D, TP53I3, PFKFB3, ZBED2, LAIR1, IFT57, TNNI1, HSPB8, LAT2, SCEL, DHRS1, ARHGAP29, SERPINA1, SASH3, WT1, DDR2, ZWINT, COL3A1, DOK5, TNNI2, GTPBP4, PTGER4,
CTSH, RAB25, RFTN1, FBP1, SFTPA2, ANK2, CHIC2, AMIGO2, GEM, RGS4, MOXD1, ATP2A1, TGM3, CRYBG1, STUB1, TNNC1, ELOVL1, HMOX1, PFKM, SHB, KLK5, PRSS8, TUBA4A, S100A11, SLC25A36,
COBLL1, PCDH9, TCEAL4, MYL6B, LRP2, USP9Y, KLK6, ETV1, SLC7A1, BNC2, CD9, MME, SYPL1, PHYH, TLE4, HPN, CSRP3, BMP2, SLC6A8, GRIA2, FKBP10, EIF1AY, VCAM1, LPAR6, SLC12A8,
TPM3, RNF167, FAM120A, DDX3Y, LSM5, SLC16A6, MYL1, CXCL13, KDM5D, C7, DAAM1, RNF6, TACSTD2, PPP1R3C, COL4A3, PLOD2, EHD2, CXCL9, CEACAM6, FAP, TSPYL5, LRRC17, EFHD1, MBP, KRT23,
BIN1, TATDN2, GBP1, PLAAT3, RHOBTB1, PDGFC, GGCT, MGLL, COL6A3, ARPP19, PAX5, LRRC32, RAD23B, NEBL, TLK2, GDPD3, TTN, NRP1, THBS2, FUT8, THOC7, CD22, LUM, PYGM, MGP,
LGALS3BP, PLCB1, DLC1, COL5A2, RPS4Y1, SIRT3, KLHL41, CCL4, AIM2, RUVBL1, ITGAE, TGFB3, SAMSN1, RRAS2, SPTSSA, MEIS2, SERPINB2, SFTPB, MYBPC2, SLN, HOPX, DLK1, HMGB2, SH3TC1, TNNC2,
SLCO4A1, IDI1, DENND1B, GCH1, FRMD4B, C1QB, ECHDC3, PDZRN3, TGM1, CPB1, AUTS2, CA12, TMEM243, CD37, ERBB2, HMGN3, EDN1, SPRY2, ZMYM2, ALOX5AP, P2RX5, MYH2, PPP2R3A, SFRP1, AMOTL2,
NAV2, NFKBIB, GATA3, CRYAB, IL32, SUPV3L1, FOLR1, HMG20B, LRRC8D, TNFSF4, PAM, P3H2, MYL2, VEGFA, BCAM, GPNMB, LTF, SLC39A4, FBN2, FMO1, CDH16, ZNF185

Set: YM-09151-2
